Gene set: CPC005 A549 24H-geldanamycin-10.0
Species: Homo sapiens
Database: Enrichr library LINCS L1000 Chem Pert
Set type: genes differentially expressed after treatment with a drug or compound
Resource: https://clue.io/

Up-regulated or higher (126):
AAK1 ABCA1 ABCC2 ABI2 ACKR4 ALDOB AMFR AMPD3 AMZ2 ANKRD12 APOBEC3A APOBEC3B ARHGEF6 ASPN ATOSB ATP2A2 ATP6V0E1 AURKA BPHL BSPRY BTD BTF3P11 BTN3A2 CASP6 CCDC25
CD40 CD81 CDR1 CENPC CGA CHD5 CHERP CLCNKB CLN3 CLU CNTN2 CNTN5 COPZ1 CST8 CYP1A2 CYP2E1 CYP3A4 DACT1 DCUN1D4 DDX19A DEFB126 DICER1 DNAJC6 DNAJC9 DNTTIP2
DTL EML3 EP300 FAM13B FBXL12 FGA FOXN3 GCFC2 GGCX GMFB GNG5 GPATCH8 GPER1 GREM2 GTF2H2B HMBS HSP90B1 HSPH1 HTR3A HUS1 IDS IGHM IL6ST IPPK ITCH
ITGA2 ITIH4 KCNK10 KLF3-AS1 KLHL26 KLHL27 KRT38 LOC389906 LOXL1 MAP4K5 MAPRE3 MELK MOG MSX1 MTF2 NMT1 NOC2L NOX4 NPPB NPRL3 NR3C1 NREP NUP62 P2RY13 PKP3
PLA2G2E PLPBP PNOC PPP1R9A PRDX1 PTK2B PUF60 RACK1 RECK RENBP RPAP1 SCYL3 SFN SHTN1 SOS2 SPACA9 STEAP1B STIMATE SUGCT TAFAZZIN TAX1BP1 TBC1D1 TP53BP1 TRIB3 USP6NL
VCAM1

Down-regulated or lower (156):
ABAT, ABCA6, ADAMTS7, ADAR, ADH5, AHNAK, AKAP1, AKR1B1, AKR1C1, ALG12, ALX3, AMACR, AMBN, AMBRA1, AMDHD2, ANK2, ANKRA2, ANO10, AP1M2, APOOL, ARHGAP25, ARHGEF2, ASPH, ASS1, ATF4,
ATOX1, ATP2A3, ATP5MJ, ATP6V1D, ATXN2L, B4GALT7, BAHCC1, BBX, BGN, BHLHE40, BMAL1, BTC, C10orf95, C1orf35, CA4, CACNA1I, CACNG4, CACNG5, CADM4, CALU, CAPG, CARMIL1, CAT, CCDC33, CCL18,
CCNI, CD164, CDC14B, CDC16, CDC25B, CDC40, CDK17, CDK2, CEBPD, CEP135, CEP85, CFLAR, CGREF1, CHMP1B, CHRNA5, CHRNG, CHST3, CLN8, CNPY2, COL18A1, CPN2, DDR1, DENND3, DENR, DICER1,
DKK3, DLK2, DNAH9, DNAJC12, DNAJC15, DOC2B, DOCK6, DPYSL3, ELP5, ENDOU, EPS8L2, ESRRA, ESS2, ESYT1, FAIM, FAM117A, FAM149B1, FAM153A, FBXO38, FCGR2C, FGF2, FOLH1, FRS3, FXR1, GABBR1,
GARS1, GATA3, GFRA3, GH1, GLP2R, GNG12, GPD2, GPX7, GUCY1A2, HCN2, HDAC6, HEMK1, HFE, HTR5A, IL1B, IL27RA, IL4R, ITGB3, KIF14, LHX2, MEST, MSH6, NALF1, NALF2, NOS3,
NPAT, NPR2, NREP, NT5DC2, NTRK2, PARP2, PLEKHJ1, PLXNA1, PRDM16, PRKAR1A, PSMG1, PTPRC, RAB4A, RNH1, RPL18, RPS6, RPS6KA1, SESN1, SH3BP5, SIKE1, SIRAL2, SMC4, SSTR3, ST3GAL6, SYK,
TMEM97, TOR1A, TRAM2, UTP25, XBP1, ZSCAN2
